# CPC012 VCAP 24H-BRD-K21165668-10.0

Organism: Homo sapiens
Source: Enrichr library LINCS L1000 Chem Pert
Set type: genes differentially expressed after treatment with a drug or compound
Resource: https://clue.io/

Up-regulated or higher (45):
- ABCA1 (ATP binding cassette subfamily A member 1)
- ADAMTS8 (ADAM metallopeptidase with thrombospondin type 1 motif 8)
- ANKRD12 (ankyrin repeat domain 12)
- ARHGAP28 (Rho GTPase activating protein 28)
- ASPH (aspartate beta-hydroxylase)
- ATP5PO (ATP synthase peripheral stalk subunit OSCP)
- ATP6V0A2 (ATPase H+ transporting V0 subunit a2)
- BATF (basic leucine zipper ATF-like transcription factor)
- BLTP1 (bridge-like lipid transfer protein family member 1)
- BMP7 (bone morphogenetic protein 7)
- CA12 (carbonic anhydrase 12)
- CASKIN2 (CASK interacting protein 2)
- CD81 (CD81 molecule)
- CDHR1 (cadherin related family member 1)
- CEP164 (centrosomal protein 164)
- CHRDL1 (chordin like 1)
- CHRND (cholinergic receptor nicotinic delta subunit)
- CIZ1 (CDKN1A interacting zinc finger protein 1)
- CLCN7 (Cl-/H+ antiporter 7)
- CLCNKB (chloride voltage-gated channel Kb)
- CLN3 (CLN3 lysosomal/endosomal transmembrane protein, battenin)
- CLTA (clathrin light chain A)
- DIPK2B (divergent protein kinase domain 2B)
- DLGAP1 (DLG associated protein 1)
- DNAJC9 (DnaJ heat shock protein family (Hsp40) member C9)
- DPYSL4 (dihydropyrimidinase like 4)
- EP400 (E1A binding protein p400)
- ESR1 (estrogen receptor 1)
- GFAP (glial fibrillary acidic protein)
- GHR (growth hormone receptor)
- GLO1 (glyoxalase I)
- GNB5 (G protein subunit beta 5)
- HOOK2 (hook microtubule tethering protein 2)
- IL21R (interleukin 21 receptor)
- ITFG1 (integrin alpha FG-GAP repeat containing 1)
- KBTBD2 (kelch repeat and BTB domain containing 2)
- KRT4 (keratin 4)
- NAXD (NAD(P)HX dehydratase)
- NOTCH1 (notch receptor 1)
- NR0B1 (nuclear receptor subfamily 0 group B member 1)
- NR0B2 (nuclear receptor subfamily 0 group B member 2)
- PLP2 (proteolipid protein 2)
- PRPF4 (pre-mRNA splicing tri-snRNP complex factor PRPF4)
- SPP1 (secreted phosphoprotein 1)
- UBR7 (ubiquitin protein ligase E3 component n-recognin 7)

Down-regulated or lower (12):
ANXA2P2, APOC4, ASGR2, BRCA2, CACNA1I, CD7, CHD7, GYS1, NIBAN1, POLB, RAB27A, TRPM3
